etoposide
Homo sapiens, DSigDB

Evidence: expression signature from Connectivity Map microarrays

Down in HL60 cells (48):
IGFBP7, PALM2AKAP2, MYC, CDC20, DLGAP5, RPP40, ADM, CHST12, BCL2, DFFB, ASPM, SLC35F6, CELF2, HGF, TRIM14, FAM216A, SPTBN1, PRTN3, ELOVL6, IRF8, DEPDC1, HK2, PUS7, GRB10, TOP2A,
NR2F2, CENPA, HMMR, OSBPL1A, UBE2C, TM7SF3, HSPH1, SYNCRIP, PRMT3, PSRC1, KBTBD11, MYB, BCL11A, CACNA2D3, CCNB1, AKAP1, CEP43, SLC39A14, FUT7, BUB1, CENPF, STAG1, APP

Up in HL60 cells (147):
ABCA1, ACSL1, AMPD3, AREG, ATF3, BCL3, BCL6, BTG1, BTG2, CASP1, CCL2, CCL20, CCL3, CCL3L1, CCL3L3, CCL4, CCL5, CCNE2, CCNL1, CD14, CD58, CD69, CD83, CD86, CDKN1A,
CLDND1, CXCL2, CXCL8, CYLD, CYP1B1, DDIT3, DSE, EGR1, EGR2, EIF5, FEZ1, FILIP1L, FPR1, FTH1, FTH1P5, GABARAPL1, GABARAPL3, GBP2, GCH1, H2AC11, H2AC12, H2AC13, H2AC14, H2AC15, H2AC16,
H2AC17, H2AC18, H2AC19, H2AC7, H2BC10, H2BC12L, H2BC4, H2BC5, H2BC6, H2BC7, H2BC8, H2BC9, H3C1, H3C10, H3C11, H3C12, H3C2, H3C3, H3C4, H3C6, H3C7, H3C8, HCAR3, HCK, HEXIM1,
ID2, ID2B, IER3, IFI44, IFI6, IFIH1, IFIT1, IL10RA, IL1B, IL23A, IL24, INHBA, IRF7, IRF9, ISG15, JUN, JUNB, KYNU, LMO4, LOC100129518, LPXN, MAFB, MAFF, MAP1LC3B, MARCKS,
MCL1, MX1, MX2, NAMPT, NFKB1, NFKB2, NFKBIA, NR4A2, NR4A3, OAS1, OLR1, PHLDA1, PHLDA2, PIR, PLAUR, PLSCR1, PPIF, PPP1R15A, PTGS1, PTGS2, PTX3, QPCT, REL, RELB, RGPD3,
RGPD4, RGPD5, RGPD6, RGPD8, RIGI, RIT1, SAT1, SDC4, SGK1, SLC2A6, SOD2, SPP1, SQSTM1, STAT1, TFPI2, THBS1, TIGAR, TIPARP, TNFAIP2, TNFAIP3, TNFAIP6, TRIM22

Down in MCF7 cells (48):
NDC80, TACC3, CDCA8, CENPA, NCAPG, GPSM2, KIF18B, ASPM, KIF14, TROAP, KIF15, CEP55, TPX2, CDC20, PLK1, AURKA, DEPDC1, BUB1B, MKI67, E2F8, GTSE1, KIF18A, CCNF, BIRC5, AURKB,
KIF20A, UBE2C, PIMREG, PSRC1, ZNF165, SLC35F6, CENPF, CENPE, KIF2C, KIF4A, DLGAP5, ESPL1, BUB1, UBE2S, HMMR, ARHGAP11A, CCNB1, PRC1, KIF23, BORA, KIF11, CDCA3, CCNA2

Up in MCF7 cells (34):
- RFX5 (regulatory factor X5)
- TAP1 (transporter 1, ATP binding cassette subfamily B member)
- CCNG2 (cyclin G2)
- EPS8L2 (EPS8 signaling adaptor L2)
- GPR87 (G protein-coupled receptor 87)
- CDKN1A (cyclin dependent kinase inhibitor 1A)
- ANKRA2 (ankyrin repeat family A member 2)
- CEL (carboxyl ester lipase)
- BLNK (B cell linker)
- FDXR (ferredoxin reductase)
- SESN1 (sestrin 1)
- PIK3R3 (phosphoinositide-3-kinase regulatory subunit 3)
- SERPINB5 (serpin family B member 5)
- TNFRSF10C (TNF receptor superfamily member 10c)
- DDIT4 (DNA damage inducible transcript 4)
- ZMAT3 (zinc finger matrin-type 3)
- TP53TG1 (TP53 target 1)
- TIGAR (TP53 induced glycolysis regulatory phosphatase)
- MDM2 (MDM2 proto-oncogene)
- FAS (Fas cell surface death receptor)
- SERPINF1 (serpin family F member 1)
- ACTA2 (actin alpha 2, smooth muscle)
- PNRC1 (proline rich nuclear receptor coactivator 1)
- TP53I3 (tumor protein p53 inducible protein 3)
- FOSL1 (FOS like 1, AP-1 transcription factor subunit)
- GADD45A (growth arrest and DNA damage inducible alpha)
- BAX (BCL2 associated X, apoptosis regulator)
- GDF15 (growth differentiation factor 15)
- DDB2 (damage specific DNA binding protein 2)
- CYFIP2 (cytoplasmic FMR1 interacting protein 2)
- ASTN2 (astrotactin 2)
- BTG2 (BTG anti-proliferation factor 2)
- LY6D (lymphocyte antigen 6 family member D)
- GLS2 (glutaminase 2)

Down in PC3 cells (1):
- PSRC1 (proline and serine rich coiled-coil 1)

Up in PC3 cells (4):
PSME4 DHX9 ARHGEF12 CSTF2T
